Organism: Homo sapiens
Source: PTMsigDB
Category: sites that change under a drug in P100 assays

Proteins with sites that go up (52):
- A9Z1X7: S778 up; S558 up; S560 up
- AFF1 (ALF transcription elongation factor 1): S588 up
- ARHGEF17 (Rho guanine nucleotide exchange factor 17): S546 up
- CARHSP1 (calcium regulated heat stable protein 1): S30 up
- CTTN (cortactin): T401 up
- DLG1 (discs large MAGUK scaffold protein 1): S619 up
- EEF1G (eukaryotic translation elongation factor 1 gamma): S33 up
- EPB41L5 (erythrocyte membrane protein band 4.1 like 5): S348 up
- ERBIN (erbb2 interacting protein): S857 up
- FAM111A (FAM111 trypsin like peptidase A): S62 up
- FASN (fatty acid synthase): T980 up
- GAPVD1 (GTPase activating protein and VPS9 domains 1): S466 up
- GLI2 (GLI family zinc finger 2): S970 up
- GPATCH8 (G-patch domain containing 8): S1107 up
- GPS1 (G protein pathway suppressor 1): S474 up
- GRB10 (growth factor receptor bound protein 10): S418 up
- H1-10 (H1.10 linker histone): S31 up
- HMGA1 (high mobility group AT-hook 1): T53 up
- KIF20A (kinesin family member 20A): S878 up
- LDB1 (LIM domain binding 1): S302 up
- LMNB1 (lamin B1): S23 up; S391 up; S393 up
- LRWD1 (leucine rich repeats and WD repeat domain containing 1): S243 up
- LUC7L2 (LUC7 like 2, pre-mRNA splicing factor): T17 up
- MCM2 (minichromosome maintenance complex component 2): S13 up
- MTDH (metadherin): S298 up
- NCOA3 (nuclear receptor coactivator 3): S857 up
- NOL7 (nucleolar protein 7): S133 up
- OSBPL3 (oxysterol binding protein like 3): S16 up
- PCF11 (PCF11 cleavage and polyadenylation factor subunit): S511 up
- PCM1 (pericentriolar material 1): S93 up
- PDZD8 (PDZ domain containing 8): S538 up
- PHLDB1 (pleckstrin homology like domain family B member 1): S324 up
- PPP1CB (protein phosphatase 1 catalytic subunit beta): T316 up
- PUM1 (pumilio RNA binding family member 1): S209 up
- RGPD3 (RANBP2 like and GRIP domain containing 3): S797 up
- RRP15 (ribosomal RNA processing 15 homolog): T104 up
- RSL1D1 (ribosomal L1 domain containing 1): S361 up
- SERBP1 (SERPINE1 mRNA binding protein 1): S330 up
- SMCR8 (SMCR8-C9orf72 complex subunit): S498 up
- SP2 (Sp2 transcription factor): S78 up
- SPICE1 (spindle and centriole associated protein 1): S764 up
- SRRM1 (serine and arginine repetitive matrix 1): S549 up
- STK10 (serine/threonine kinase 10): T952 up
- TK1 (thymidine kinase 1): S13 up
- TLE1 (TLE family member 1, transcriptional corepressor): S286 up
- TLE3 (TLE family member 3, transcriptional corepressor): S217 up
- TOP2B (DNA topoisomerase II beta): S1581 up
- TP53BP1 (tumor protein p53 binding protein 1): T1672 up
- TRA2B (transformer 2 beta homolog): S97 up
- ZCCHC24 (zinc finger CCHC-type containing 24): S65 up
- ZFP36 (ZFP36 zinc finger CCCH-type): S186 up
- ZNF638 (zinc finger protein 638): S605 up

Proteins with sites that go down (54):
- EIF4ENIF1 (eukaryotic translation initiation factor 4E nuclear import factor 1): S670 down
- NUP153 (nucleoporin 153): T699 down
- MINDY4 (MINDY lysine 48 deubiquitinase 4): S233 down
- RFC1 (replication factor C subunit 1): T506 down
- ASAP1 (ArfGAP with SH3 domain, ankyrin repeat and PH domain 1): S1027 down
- SIN3A (SIN3 transcription regulator family member A): S860 down
- P12763: S323 down
- IRF2BPL (interferon regulatory factor 2 binding protein like): S659 down
- ABI1 (abl interactor 1): S225 down
- SETD2 (SET domain containing 2, histone lysine methyltransferase): T2056 down
- MAP4K4 (mitogen-activated protein kinase kinase kinase kinase 4): S900 down
- CNOT12 (CCR4-NOT transcription complex subunit 12): S1385 down
- HUWE1 (HECT, UBA and WWE domain containing E3 ubiquitin protein ligase 1): S1084 down
- SH3RF3 (SH3 domain containing ring finger 3): S381 down
- RPS6KA6 (ribosomal protein S6 kinase A6): S232 down
- LEO1 (LEO1 component of Paf1/RNA polymerase II complex): S630 down
- ABL1 (ABL proto-oncogene 1, non-receptor tyrosine kinase): S16 down
- RRP1 (ribosomal RNA processing 1): S383 down
- HSF1 (heat shock transcription factor 1): S363 down
- MAP4 (microtubule associated protein 4): S358 down
- CTNND1 (catenin delta 1): S320 down
- ZFP91 (ZFP91 zinc finger protein, atypical E3 ubiquitin ligase): S110 down
- KLC1 (kinesin light chain 1): S600 down; S547 down
- ARHGEF5 (Rho guanine nucleotide exchange factor 5): S11 down
- WRNIP1 (WRN helicase interacting protein 1): S65 down
- RBMX2 (RNA binding motif protein X-linked 2): S272 down
- AHSG (alpha 2-HS glycoprotein): S138 down
- MPRIP (myosin phosphatase Rho interacting protein): T542 down
- PTK2 (protein tyrosine kinase 2): T24 down
- MICAL3 (microtubule associated monooxygenase, calponin and LIM domain containing 3): S1649 down
- CTPS1 (CTP synthase 1): S562 down
- EIF4G3 (eukaryotic translation initiation factor 4 gamma 3): S1156 down
- AKAP13 (A-kinase anchoring protein 13): S1565 down
- CTCF (CCCTC-binding factor): T518 down
- CDC42EP4 (CDC42 effector protein 4): S292 down
- RBM8A (RNA binding motif protein 8A): S24 down
- MICALL1 (MICAL like 1): S471 down
- CFL2 (cofilin 2): S3 down
- MATR3 (matrin 3): S188 down
- MARCKSL1 (MARCKS like 1): S36 down
- SHROOM2 (shroom family member 2): S974 down
- PPIG (peptidylprolyl isomerase G): S687 down
- ACIN1 (apoptotic chromatin condensation inducer 1): S729 down
- CCDC8 (coiled-coil domain containing 8 subunit of 3M complex): S142 down
- PKP3 (plakophilin 3): S95 down
- LMNA (lamin A/C): S22 down
- PXN (paxillin): Y88 down
- DSN1 (DSN1 component of MIS12 kinetochore complex): S58 down
- AKAP1 (A-kinase anchoring protein 1): S151 down
- EIF2S2 (eukaryotic translation initiation factor 2 subunit beta): S2 down
- RPS6KA3 (ribosomal protein S6 kinase A3): S227 down
- LMO7 (LIM domain 7): S706 down
- SRSF11 (serine and arginine rich splicing factor 11): S449 down
- RANBP10 (RAN binding protein 10): S386 down

Proteins with sites that go both ways (3):
- MKI67 (marker of proliferation Ki-67): S2223 up; S1937 down
- PLEC (plectin): S21 up; S1732 down
- SRRM2 (serine/arginine repetitive matrix 2): S2581 up; T983 down; S2702 up

Signature: BIX-01294
